CLK2 knockdown 96h HCC515
Homo sapiens, Enrichr library L1000 Kinase and GPCR Perturbations

Set type: genes differentially expressed after knockdown, knockout, mutation or overexpression of the named gene
Resource: https://clue.io/

Up-regulated or higher (300):
RPS14, TRIM26, ABCC5, MAGEC3, HTR7P1, PTPN1, ZNF362, LOC100131298, GPR25, KCNA2, QPCTL, CROCCP3, DBF4B, XCR1, SLC25A30, FOXB1, ASIC3, INSL3, PHAF1, SMG6, VENTXP1, KRT84, KLK15, SP3P, BEST1,
DELEC1, HGC6.3, FPR2, MED14, DDO, IRF4, MED18, RFXAP, NXT1, NTN3, EZH1, SMIM2, TRPC5, USP7, TIMM17A, DGKE, SVEP1, ZIC4, CABP2, DOCK10, SFT2D2, OR2H2, RPL32, PPY2P, HES2,
KLF12, OR3A2, RPS10, CYP19A1, CDC42EP1, RPL23A, LOC100294145, COQ8B, IDI2-AS1, FGFR1, MRPL46, PAOX, RNF2, PNLIPRP1, DOCK9, EXOG, OR3A1, BPNT1, POLR1HASP, TBCD, TAL1, SPATA6L, TFDP3, PRAMEF11, CPA1,
SEC14L4, GAGE1, PSMA2, WNT1, NRIP2, GCDH, DDR1-DT, DCAKD, OR7C1, HNRNPA3, FAM66D, KRT37, CHRNA4, FN3K, HOXC8, NPRL3, ERO1B, SEC14L3, ST3GAL4, RUNX2, ANKRD26, GRIN2D, NGF, CREBBP, IL36R,
ONECUT2, FOXC2, SIRT5, PSORS1C1, ZNF263, MYL10, RBM10, BLZF1, KEL, MAMLD1, CELA2A, FOXL1, SOCS1, BTN2A2, TMEM238L, ZNF814, CSF2, H2BC11, RPS18, CCNF, LINC00472, H2AC4, GUCY1B2, MAGEB3, UBXN8,
ADRB1, BTN2A1, GPR176, HOXD9, KCNMB3, LCAT, CYP2A7P1, RRAGB, IFNA6, TAS2R7, BOK, COPS8, MDC1, GTPBP10, KMT2D, PRDM9, TRPC3, COL4A1, H2BC3, PPARD, FGF16, RPL41, TCOF1, HTR3B, AQP1,
PTPN21, GPR135, TNFRSF8, KNL1, ABCD1, ZSCAN2, MRS2, MINDY2, ZNF224, HAX1, TBX19, IL5, FARS2, REV1, TMEM186, XYLB, CTNNA3, TACR1, ZFYVE26, LHCGR, EFNA2, RPS3A, NPHP1, TEX28, VWA7,
LRRC3, NIN, HTR7, H1-1, BTN2A3P, EXTL1, EXOC6B, IGF1R, NKX2-8, TNNI3K, ELK1, PDE11A, IL33R, HEMK2, C22orf31, KRT35, HCFC1, CRACDL, OPRM1, ZNF500, ABCB4, SCN4A, MYO5A, FZD9, ARIH2,
POFUT2, TACR3, OR2B2, TNFRSF13B, TMEM39A, POLR2A, ETV2, OR2J2, TRPM3, FHL5, COLQ, LHX1, DIAPH2-AS1, RIF1, DHODH, RAB11FIP3, GYPE, CHRM2, RHD, FOXP3, STAMBPL1, FAM110D, PASK, HS3ST3B1, CTAGE11P,
GLRA1, NR2E3, MTMR8, LHX5, TRIM27, LOC100093698, ARHGEF15, DEFB126, GLI2, RBMXL2, CMA1, WAS, RPLP1, ATF7, MUSK, WNT3, PRKN, TNIP3, CCHCR1, RHO, NR5A2, RXFP3, PLA2G1B, ABT1, MASP2,
SLC25A42, CCDC82, ZNF41, GABRG3, H2BC17, AMELX, TNFSF11, RHEB, C8orf44, MLL4, GJA9, CDK13, DRD3, PDCD1LG2, PKLR, MYEF2, BRWD1, FBXO24, OR10C1, CANT1, ZNF200, ZXDB, FLJ42627, ADRA1D, LPAL2,
TMEM97, KCNC2, DOCK5, ZNF197, LOC100130331, SPDEF, MED12, FOXE3, PNLIPRP2, TELO2, GNRHR, BRF2, COLEC10, NABP1, FAM204A, H4C13, SMAD6, PTPN14, HUS1, TEX41, LLPH, SHOX, TRBC2, TAS2R8, ZNF174

Down-regulated or lower (300):
SLC2A4 FAM163A MIF ARHGAP26 ERP44 YWHAZ SH3GL3 ARR3 ITFG2 ASCL3 FGFR2 TXNRD3 NFIC LSM12 LYRM2 GRM2 GDF15 SLC68A1 CARD14 DUS2 BARX2 F12 STK11 SLC7A4 ABCB8
ARHGAP32 PRPF31 GFRA4 DPY19L1 KRT83 CRYBG2 LYZL6 PHF7 NKAPD1 TESK2 ABCB9 KLF17P1 SLC6A2 ZNF821 ADGRF1 CCDC186 DAZL IL5RA SPG21 STX2 KCNA4 PRDM11 PAK5 NSD1 DDX49
LOC100131510 PKDREJ TRIM66 ACOX3 GRK6 RNASEL KIR2DS3 EIF2S1 RPL13P5 FZR1 DNAJC4 CFAP70 C5orf22 HSD17B3 PTPRT CPNE7 TM9SF4 XPNPEP3 MC5R TFIP11 CEP162 KBTBD4 SFSWAP TSPAN15 GCGR
SSX2IP SCAND2P KCNC4 MTDH P2RY4 TBX6 USP29 ZFHX2 EDN3 CASP9 CDK20 OSBPL7 PPM1E AGPAT3 NAA80 GABRA4 AMIGO2 DPYSL4 OVOL1 ZNF480 IL22RA1 DSCR4 CEP55 GRIK3 ANO2
NYX GPR45 DRD2 FAM32A TRIP11 CA5B ERBB3 FGF23 MXD3 POM121L2 SCTR MIEF1 DNMT1 LOC441601 ZHX3 KLHL35 HIF1AN WDR76 IL21 MCRS1 TCF12 KLHL18 TAS2R4 GRK3 RFC1
GGPS1 HNF1A ONECUT1 TES MAML3 COL19A1 DGCR8 C1QL1 AMACR PAPPA2 SETD3 LOC100506571 APH1B RPS6 IPPK BEGAIN SYCP1 RARB SPATA6 ICMT DCAF7 DRICH1 COPE DST MTMR14
EMILIN2 RPGR TRAFD1 TNPO2 KCNQ3 CGGBP1 LSAMP ANP32A PPIP5K1 EXOC3 ZNF384 PRKCD PLEKHA5 LSM14B REEP2 OR7A5 SYNJ2BP SBF1 PYHIN1 PIGR UFL1 ARHGEF38 ATF6B OR12D3 ADGRG3
GRIK5 TNR ENY2 GUCA1B KIR2DL3 ESRRA KIR2DS1 BBLN IKZF2 GPR75 CRCP TXNRD2 TNPO3 CATSPERB TMCO1 ZNF446 BIRC5 GTF2F1 ZNRF4 PKP3 GDF11 LMTK2 TIMELESS SURF2 DLGAP2
TMEM63A NRG2 TRMT1 TTC21B TAOK3 DIAPH1 LINC01711 PCDHGA9 FRMD8 PHOX2A DUSP7 KIR2DL1 HBEGF UBXN2B BAZ2A PRAMEF12 NUSAP1 GRK2 SLC35A1 ADAM20 KCNE1 LMAN2 ADAMTSL4 RGS3 TOLLIP
TBXT PSPN SH2B2 IBTK LOC284244 ATXN3 VPS45 RNGTT SUGP1 ANKRD55 PDE6A RGS6 PTPN6 MST1L H3-4 CCDC25 NAA40 ITGA2 OBP2A OCRL GOLGA1 CHRNB3 MAP3K13 FFAR3 PPP2R5C
SMAD5-AS1 ADAM22 ASIC1 GNL3LP1 USP2 OR7E19P PATZ1 STIM1 ABCC6 TSSK2 TARS2 SACK1E CHRNA6 MVK ADAP1 TBL1Y ALK DLK2 EPCIP SEMA4F PSMD9 TULP3 E2F1 KIAA1654 PRSS23
CNNM1 ZNF550 GPR173 SSUH2 RNF31 SMARCA4 CDHR2 ARFGAP3 AGTR2 SETDB1 NTSR1 KIR3DL1 HSPBP1 EIF4G3 NHERF4 USP33 DSTNP2 TAF6L OR1E1 RLBP1 KIR2DL2 TRIP4 FGF6 RORB AGFG2
